Silenced gene: SLC30A5
Species: Homo sapiens
Database: CM4AI KOLF21J CRISPRi Gene Perturbation Atlas, Harmonizome

Up-regulated genes (278):
AADACL3, ABCA4, ABCC11, ABCD2, ABI3, ACER1, ACOT1, ADGRF1, ADIRF, ADRB1, AFG2A, AIPL1, ALG10B, ALOX15, APOA5, APOF, AQP6, ARMH2, AXDND1, BATF, BMP5, BTLA, C1orf146, C1QL2, C1RL,
C20orf144, C8G, C8orf48, C9orf43, CAPN14, CBLN3, CBY2, CCNI2, CD160, CDH5, CEL, CEP15, CFAP45, CFAP61, CFAP97D2, CFI, CHRD, CHRDL2, CHRNA6, CHST6, CKM, CLDN3, CLEC4E, CNOT2, CNOT3,
COL4A1, CPZ, CREB3L3, CSRP3, CTSW, CTXND1, CXCL2, CXorf58, CYP1A1, CYSLTR1, DAPP1, DCT, DERL3, DHCR7, DHX40, DIRAS2, DMRTC1, DNAJB13, DRD5, ECM2, EIF2S3B, ELOA2, ELOC, ELOF1, ERGIC2,
ERP29, EVI2A, FAM111B, FATE1, FBXL7, FBXO39, FGF10, FGL1, FGR, FKBP2, FMO2, GALNTL5, GALR2, GARIN6, GBP6, GBX2, GCNT3, GH1, GLCCI1, GLYAT, GNGT2, GOLGA6L10, GOLGA6L7, GOLGA7B, GOLPH3,
GPR83, GPT, GRIK1, GRIN1, GZMM, H2BC6, HES2, HIVEP1, HLA-B, HRG, IFI6, IL1B, INHA, IQCN, IRX4, IZUMO4, KCNA5, KCNN4, KHDC1L, KLHL35, KLK12, KPNA1, KRT15, KRTAP12-1, LCN12,
LDAH, LHX6, LIMS3, LIMS4, LOC102724877, LOC124906892, LOC128125816, LRRC14B, LSM14A, LTO1, MAGED4, MAJIN, MAN1A2, MAN2A2, MAP2K6, MAPK11, MCHR2, METTL17, MINAR2, MOGAT3, MPL, MROH6, MRPL17, MS4A12, MST1,
MSX2, MTF2, MTHFSD, MUC13, MYADML2, MYO19, MYOM3, NAPSA, NAT16, NCAPG, NCF1, NECTIN4, NEK11, NFAT5, NLRP14, NMUR1, NOTCH2NLB, NOTUM, NOX1, NPPC, NPY5R, NSG2, NTRK1, NWD1, NXPH3,
NXT1, OR2L2, OR51B5, OR51I2, OR6C74, OR7C1, P2RX3, PADI1, PARP3, PCDHGA4, PI16, PIWIL3, PLA2G4E, PLEK, POSTN, POU2F2, PRG4, PRODH2, PRSS41, PTGIR, PTP4A1, PTTG2, PYHIN1, RAB11A, RD3,
RFX6, RGSL1, RNF103, RNF175, RS1, RTN4RL1, RTP3, SAMD5, SAP30, SELE, SF3A2, SFXN3, SH3GL1, SHPRH, SIGLEC1, SIGLEC15, SLC19A2, SLC24A5, SLC35A2, SLC46A2, SLC49A4, SLC6A13, SLC9A3, SLITRK1, SLURP2,
SLX1A, SMC1B, SMCO1, SMOC2, SMYD1, SNTB2, SPANXD, SPATA22, SPIN3, SPMIP1, SPMIP7, SPRR2E, SPRR2F, SQOR, SRP68, ST8SIA6, STAM2, STMN4, STYXL2, SULF1, TAS2R1, TCERG1L, TCF20, TERF2, TESC,
TGFB1, TLDC2, TLR8, TMEM273, TMPRSS6, TPSAB1, TRUB2, TTC22, TTLL10, TTR, UBA6, UBQLNL, UBTD2, UCP1, UGT1A10, UGT2B10, UHMK1, VAX2, WFDC9, ZAP70, ZFP64, ZNF132, ZNF253, ZNF268, ZNF430,
ZNF98, ZP1, ZSCAN5B
